Organism: Homo sapiens
Source: Enrichr library LINCS L1000 Chem Pert
Set type: genes differentially expressed after treatment with a drug or compound
Resource: https://clue.io/

Up-regulated or higher (109):
IDH3B, ESR1, AURKA, ARHGAP19, ARHGAP35, NPTN, HADHA, UBE3B, FOXC2, HNRNPA3, TMEM97, HNF4G, GPR107, PHGDH, PTK2B, CCDC59, RAD50, SMYD3, IGSF9B, PTPN22, NEU2, DVL1, PKP3, ZNF839, RREB1,
AK2, EDEM3, RFPL2, NOX4, IGHM, APOE, LAP3, CFH, ARL6IP1, MTMR7, ATP5MJ, PLCE1, ABR, ARHGAP33, MAP2K2, NCK1, MELK, NPTX1, RABL6, MPIG6B, TLL2, NPM1, BAP1, VWA7, NPEPL1,
KIF18B, EPHX2, RPA1, TCF12, CENPC, MT1G, REEP4, C11orf71, DICER1, ARHGAP22, JPT2, CMAS, NABP1, EML3, NBR1, NCR3, LONP2, NSDHL, ST7, ZNF586, IGFBP1, COPZ2, LAMP2, EDA2R, UBAP2L,
EN1, CCR9, PTPRC, MEIS3P1, CALU, UBE2C, PAX4, TLCD3A, SPACA9, ZNRF4, JUN, DPM2, PTMA, HSP90B1, RTN3, PPCDC, LOX, DLEU2, PRCP, NR4A2, UBQLN2, PKLR, SOX11, TCP10L3, WNT7A,
SUB1, CORO1A, DTNA, WSB2, PRX, NPAS2, KCNK1, PRAMEF11, RFX1

Down-regulated or lower (94):
COPB2, CNOT7, BUB1, ARPP19, AASDHPPT, EIF2B3, GNPDA1, C9, PARP2, ARHGAP35, CCL18, PSMG1, DAXX, GFI1B, CDKN1A, GPATCH8, ERAP2, ASB4, CSTF1, KAZN, ARHGAP33, DCK, ATP6V1D, CCDC40, DPF2,
ZC2HC1C, FZD1, LSR, DCP1A, GADD45B, COLGALT2, ARIH2, CAPNS1, BHLHE40, CAPRIN1, ADM, BICD2, BABAM2, STAT5B, LINC01565, CROCCP3, TOR1A, AKT3, CNOT4, HBB, CPNE6, FERMT2, NUP133, PTK2, EVA1B,
ESS2, BAZ2A, DHRS7B, DHX9, CCDC33, CASP2, DLEC1, AMACR, JMJD6, DNPH1, ATRX, ELF5, DLK2, ARID4B, CEP83, BTN3A1, AKR1C1, ADK, EID1, CCL5, TMCO1, OXCT1, FBXO11, CHIC2, CEP97,
GGA3, AQP1, HESX1, COL11A1, CACNB1, KDSR, HAND2, CCDC30, EPRS1, ATXN7L1, CLEC4M, COMT, CD209, DUSP3, APC2, ASMT, BTC, BLOC1S1, ASB1

Gene list: CPC012 PC3 24H-BRD-K86472598-10.0
